Organism: Mus musculus
Source: Enrichr library HDSigDB Mouse 2021
Set type: gene signatures collected for Huntington's disease research
Resource: https://www.hdinhd.org/

Genes (682):
Pcsk7 Abca1 Fgl2 Lrrc47 Cdv3 Man2c1 Spn Fam131a Arhgap45 Pcnt Dnaja1 Tsnax Sap30 Gmppa Nat10 Grap2 Zbtb3 Wipf1 Sdcbp Fez2 Tyk2 Dyrk2 Usp5 Wdr73 Mal
B4galt7 Fbxo21 Rock1 Fbl Ensa Tmem214 Fxyd5 Zbtb40 Tpm3 Tnfsf8 Eno3 Lrrc20 Ints11 Abhd3 Pik3c2a Fbxl5 Srp14 Ly9 Hdhd3 Zbtb24 Rhob Gadd45a Timm22 Eaf2 Ube2g1
Wdr47 Psmc5 Cic Slc38a7 Lin7a Klf13 Slc16a6 Thada Gtf2a2 Mfsd11 Slc35f5 Trim24 Ankzf1 Vav3 Sat1 Nfyb Mfsd1 Rheb Eif4b Snapc2 Ltbp3 Tbcc Ikzf5 Mst1 Rmnd5b
Chn2 Tiam2 Pstpip1 Gsdmd Clcn7 Fkbp4 Gch1 Ogfrl1 Tmem158 Cpvl Erich1 Tapbpl Anxa3 Mrto4 Ctdspl Dcakd Rchy1 Stau1 Sigirr Lztr1 Rab4a Csde1 Ccnb1ip1 Rnf220 Cxcr4
Txnrd1 Zp3 Ccr7 Ppfia1 Prkcz Aak1 Bin1 Glrx Anapc13 Taf12 Numa1 Wrnip1 Scamp3 Hpcal4 Mllt10 Eno2 Sucla2 Pex13 Entpd6 Ankmy1 Col8a2 Rab11fip3 Echs1 Mgll Coq3
Mrpl41 Atp13a1 Sptlc3 Klf12 Trpv2 Sav1 Clec1b Nfatc1 Rab40c Cd36 Jtb Ankrd17 Eif3g Flad1 Cd302 Casd1 Ints5 Acap1 Synj2bp Myo9a Ncln Pole3 Ptprcap Slc38a1 Pdss1
Coasy Lrch4 Skap1 Prdx3 Ppbp Tfpt Lrrc14 Kyat1 Gpr137b Nek3 Ccnc Mlec Tubb1 Alg13 Map4k4 Ablim1 Atp6v1d Klhl22 Dera Dnajb6 R3hdm2 Repin1 Snrpd1 Tmc6 Snapc4
Hnrnpk Vnn1 Wasf3 Atic Med13l Evl Armc8 Top3a Hgs Zap70 Dync1h1 Atxn2 Polr2j Pdk4 Ccdc51 Man2a1 Tug1 Clic3 Ap3s1 Zfp36l2 Echdc2 Mad2l1bp Chic2 Atg10 Aldh2
E4f1 Tor3a Gtf2b Fcf1 Ssb Rps16 Cflar Rsu1 Myof Usp11 Pdha2 Plekhf1 Tcea2 Cln3 Atg12 Get1 Hbp1 Cyp1b1 Ube2g2 Tmsb10 Flvcr2 Sympk Taok1 Cebpa Pvrig
Tsr2 Nat9 Rad54l2 Kcnmb3 Creld2 Sp1 F13a1 Cybc1 Pdia6 Lime1 Pnkp Cfap410 Lyst Epb41l3 Hus1 Srp19 Plcxd1 Ctsc Cxcl5 Brd9 Raf1 Ntan1 Dctn5 Spg21 Slc35c1
Chmp5 Spout1 Mcm7 Slc39a6 Gtf3c5 Snx6 Glipr1 Lrfn3 Polrmt Itm2b Fhl1 Tspan9 Egln1 Htra2 Uba3 Cnbp Stx7 Nubpl Wdr18 Mrpl18 Tatdn2 Rnf41 Rbm10 Marchf6 Mrpl39
Wac Prdx1 Pigf Dop1b Rbm6 Arpc2 Zcwpw1 Med16 Atf7ip2 Retreg3 Stk17b Nisch Mvd Tmem204 Dicer1 Coq2 Usp10 Nop2 Cxxc1 Dbndd1 Eml3 Cd3e Tpm2 Ptp4a2 Igfbp2
Pdha1 Plekhm1 Nudt9 Trappc6a Scpep1 Ada Brpf1 Tsc22d3 Rhot2 Etv3 Matk Rfc1 Unc50 Pi4kb Wipi1 Me2 Mapk13 Npl Paf1 Cd7 Snupn Atp9a Ndufs8 Pqbp1 Lcmt1
H2aj Bcl11b Scamp4 Atp6v0e2 Spg7 Impdh2 Bid Klhdc4 Chmp1b Dbi Cd9 Pafah1b3 Tmem131l Rassf7 Eef2 Wdr6 Arhgef2 Itgb5 Tpm1 Suv39h1 Rae1 Acvr1b Pim2 Nme7 Vps4a
Irf6 Epor Rnps1 Gstm2 Cyfip2 Xab2 Ctnna1 Fhit Lims1 Gprasp1 Cd27 Rp2 Pelp1 Sdf2l1 Nipsnap1 Slc9d1 Abhd14a Nr1d2 Bms1 Myl9 Tsc22d1 Pex16 Araf Gng7 Yipf3
Sec24c Cry2 Yaf2 Nampt Gng11 Cuta Pnoc Rab5c Stx11 Prpf40a Stk25 Pold2 Sparc Ptpn12 Cox7a2 Grwd1 Nol6 Sftpb Rabgap1 Deaf1 Kmt5a Hacl2 Puf60 Gal3st4 Mmd
Samm50 Fbxo22 Nfib Dusp1 Acsm3 Elp3 Il24 Ephb6 Thoc5 Usp19 Psen1 Pdcd6 Cct6a Yme1l1 Shpk Sft2d2 Erbin Nadsyn1 Phgdh Syt11 Rangap1 Rassf1 Fam50a Asgr2 Sf1
Hmgb2 Uros Dcxr Nqo2 Taf6l Rad9a Nop10 Etfa Psmd10 Zc3h3 Cklf Vcl Srgn Cd33 Epb41l5 Mrps10 Nat1 Trabd Alox12 Blm Fos Tbc1d8 Tmem144 Edf1 Sdhb
Sptbn4 Cd3g Hsd17b4 Tcf25 Cd96 Dnajc7 Gp1ba Hpse Nudcd3 Txlna Arfgap2 Lyrm4 Cdkn2d Cox6a1 Amt Lck Lsg1 Myo9b Ptgs1 Hk2 Wbp4 Rnmt Gabarapl2 Qtrt1 Itpkb
Fkbp1a Tmbim4 Lrrn3 Tns3 Ppp2cb Prkag2 Cyp2u1 Slc12a9 Cd247 Ndufs7 Ctsw Cd6 Smchd1 Slc9a8 Pomt2 Klhl3 Tomm40 Ccdc106 Ripk1 Ttll12 Trip6 Bet1 Cdk2ap1rt Ptpro Vwf
Mrpl17 Nr3c1 Herpud1 Rtn4 Uba7 Vps35 Btbd2 Thap1 Nusap1 Vim Mfge8 Pik3cg Arf4 Pnpo Sap30l Drg2 Spock2 Cacna1i Glrx3 Gtf2h3 Snrnp35 Zrsr2-ps1 Dgcr6 Camk4 Bmp6
Ap2a2 Cd248 Slc5a6 Snap23 Pgghg Zc3h7a Khsrp Gpr68 Pprc1 Gimap3 Llgl1 Parp4 Rpl18 Nfe2l2 Nop53 Cops7b Csnk2a1 Mgat4b Mthfs Clpp Samsn1 Cox15 Trmt61a Grap Bcl10
Plekhf2 Eif3l Ttc4 Kctd20 Atp6v1h Sdhd Dnaja3 Efhc2 Mzf1 Mbd4 Apip Nfat5 Pcyox1l Ier5 Mms19 Nup50 Ttf2 Ndufb11b Ralgps2 Idh1 Glg1 Tmem165 Tpst1 Prpf3 Adcy7
Wdr74 Ezr Slc37a4 Myom2 Foxj2 Mprip Dmac2l Uchl3 Tmf1 Atp5pb Peli1 Cemip2 Trrap Itpr3 Nck2 Rab27a Rusc1 Cpsf1 Arpc3 Tnip1 Ifngr2 Mafb Ganab Snx3 App
Eny2 Samd14 Sptan1 Vps54 Lactb2 Aldoc Abhd5 Wdcp Fpr3 Slc75a1 Vegfb Thnsl2 Map1lc3b Rps28 Ficd Ints1 Speg Bap1 Ctsz Smarcd1 Afg3l2 Usp48 Atp6v1e1 Rwdd3 Hic1
Snrpb2 Top2a Rps3 Nqo1 Phka2 Tnpo2 Chmp1a Zswim1 Idh3b Anxa1 Rps6ka3 Sgsm2 Aspscr1 Ppa2 Slco4c1 Creb3 Itgal Fpr-rs7 Pf4 Rgs2 Bik Pnpla6 Kat2a Itgb7 Sorbs3
Tut1 Pomt1 Tnfrsf14 Man1b1 Tomm22 Cox17 Arhgap4 Map4k1 Rtn1 Ubxn1 Cdc37 Nup214 St3gal6 Cdk2ap2 Capzb Spcs3 Pcyox1 Ppm1a Cavin2 Ugcg Maged1 Pop5 Max Sptlc2 Cyth4
Polr1b Sh3glb1 Zbtb48 Pwwp3a Lig1 Asb1 Pgrmc1

Set: HD Changed Genes In Human Blood PMID29652574
Study: PMID:29652574
